# CPC008 PC3 6H-geldanamycin-10.0

Organism: Homo sapiens
Source: Enrichr library LINCS L1000 Chem Pert
Set type: genes differentially expressed after treatment with a drug or compound
Resource: https://clue.io/

Up-regulated or higher (37):
CD84, RPA2, HSPH1, FBXO11, HSP90B1, DICER1, RITA1, DECR2, CDHR1, CFAP410, ERLIN1, C5, HNRNPH2, ZNF586, EPAS1, EPN2, NREP, HSD17B11, FRS3, UBE2L6, STIMATE, MELK, JUN, ACTN2, ASRGL1,
CHST5, CDH3, C1orf56, CCL25, IGHM, AURKA, PHGDH, ACP1, CNTN1, POLD4, COPS7A, ENSA

Down-regulated or lower (14):
C10orf95, ATF1, LAX1, CEP85, KAZN, SPAG1, HUS1, LINC01565, PTPRO, ATP6V1D, AASS, HNRNPH3, ASAP2, DNAH3
